Organism: Homo sapiens
Source: DSigDB
Evidence: expression signature from Connectivity Map microarrays

Down in HL60 cells (137):
TOMM40 MIR664B TRIM14 GEMIN4 WDR12 URB1 POLR1C UTP25 SRM WDR3 PRTN3 WDR77 POLR3K UBIAD1 ALDH18A1 FUT4 NUFIP1 KCNN2 SNORA56 RPP40 SLC16A1 BCL2 FXN WDR43 TSR1
TBC1D30 FLT3 ZNF593 KIAA0930 DNAJA1 RRS1 IFRD2 IDH3A PDCD11 FUT7 PUS1 PPAT RIOX2 TERT NOP2 SLC5A6 MCM3AP-AS1 UCP2 STRA13 RRP15 RRP9 BYSL FASN MRTO4 UTP20
PTRH2 PNO1 MYC EIF2B3 SRSF7 CCL2 SLC29A1 EXOSC2 SLC29A2 RPIA NR2F2 NTHL1 PCYOX1L SLC19A1 EIF5B S100A8 GAR1 RRP1 SLC39A14 URB2 MRPS12 EIF4EBP1 MSTO2P DKC1 EXOSC7
SEH1L EMG1 TAF4B MSTO1 P2RY2 SUPV3L1 KBTBD11 DLEU1 TWNK TSLIG3A MAK16 MRPL12 BCS1L NPM3 PHB1 RCL1 NUP210 PFAS PWP2 MYBBP1A POP1 CCDC86 PPAN-P2RY11 EBNA1BP2 IRF8
DLX2 NOLC1 DDX31 HGF PCYT2 SYNCRIP FARSA BCL11A ABCE1 ADRB2 GNL3 SDF2L1 GPD1L PUS7 ADGRA3 AKAP1 SNORD19B NAT10 COA4 RBFA ENTPD1-AS1 SEMA3G SLC39A4 TSEN2 NOC3L
TTC27 SIGMAR1 ISOC2 CLTCL1 PUM3 LARP1 SRPRB COA7 EIF5A NOL6 PPAN NOP16

Up in HL60 cells (306):
ACOT9, ACVR1, ADARB1, AGPAT4, AIDA, AKAP13, AKT3, ANKRD10, ANKRD12, ANXA1, ANXA2, ANXA2P2, APAF1, APOBR, APOLD1, ARHGEF40, ARID3B, ARID5B, ARL4C, ARMCX3, ARRB2, ASAH1, ATP2B1, ATXN1, AVPI1,
AXL, B4GALT1, BCL2A1, BCL3, BSDC1, BTG1, BTG2, CALHM2, CASP7, CAST, CBLB, CCDC69, CCL20, CCNG2, CD38, CD44, CD55, CD58, CD83, CD86, CDK14, CDKN1A, CDKN2D, CEP135, CFLAR,
CHST2, CLDND1, CLIC4, CORO1C, CPD, CREBL2, CREM, CSNK1D, CTSB, CTSK, CUL4B, CYLD, CYTH1, CYTIP, DAAM1, DDAH2, DENND5A, DNAJB2, DOCK4, DSE, DUSP10, DUSP4, DUSP5, DUSP8, DYNLT1,
ELF2, ELK3, EMP1, EPAS1, EPB41L3, EZR, F11R, FAM13A, FAM13B, FAM8A1, FCGR2A, FILIP1L, FLOT1, FOXO3, FOXO3B, FPR1, FTH1, FTH1P5, GAB2, GABARAPL1, GABARAPL3, GBP2, GCC2, GK, GLIPR1,
GLS, GPR137B, GPR183, GPSM2, GRAMD1B, H2AC6, H2BC5, HBEGF, HBP1, HDAC5, HECA, HEG1, HGSNAT, HNRNPD, HOMER1, ID3, IER3, IFNGR1, IFRD1, IFT20, IL10RA, IL1B, IL1RN, IL2RG, IP6K1,
IQGAP1, ISG20, ITGAV, JOSD1, JUP, KCTD7, KCTD9, KIF13B, KIF1B, KIF3C, KLF10, KLF2, KLF6, KLF7, KLF9, KLHL24, KPNA4, KRAS, KYNU, LAMP2, LIMA1, LITAF, LMBR1L, LMBRD1, LOC100996792,
LPP, LPXN, LRP10, MAFF, MALT1, MAP2K3, MAP4K3, MARCHF8, MBNL2, MCL1, MCTP1, ME1, MFSD12, MICAL2, MICALL1, MILR1, MINDY2, MIR124-1, MIR124-1HG, MIR4680, MIR4800, MX2, MXD4, NAMPT, NCOA2,
NCOA3, NDE1, NINJ1, NR4A1, NR4A2, NR4A3, NT5E, NUMB, OGA, OLR1, OSBPL11, PDCD4, PDE4B, PDE4D, PDLIM7, PDP1, PELI2, PGS1, PHACTR2, PHLDA1, PHTF1, PILRA, PINK1, PLAUR, PLEKHA2,
PLEKHA5, PLEKHO1, PLSCR1, PPP1R16B, PPP2R5C, PRKAG2, PRKAR1A, PSEN1, PSPC1, PTGS1, PTK2, PTPN22, PTPRC, PTPRO, RAB11FIP1, RAB31, RAB8B, RABGEF1, RALGAPA1, RAP2C, RAPGEF2, RASA2, RBM47, RBM4B, RELB,
RETREG1, RGCC, RGS2, RHOB, RHOC, RHOQ, RIN3, RIT1, RNF19B, RNF38, RPS6KC1, RSRP1, RUBCN, RUNX3, SAMSN1, SAT1, SDC2, SDC4, SEC14L1, SEL1L3, SERPINB1, SGK1, SH2B3, SH3BP5, SH3GLB1,
SH3TC1, SHTN1, SIK2, SIK3, SIPA1L1, SKIL, SLC16A10, SMOX, SMPDL3A, SNN, SOCS5, SPTAN1, SRD5A1, SSH1, STK38L, STRN, STX12, STX1A, STX3, STXBP3, SWAP70, SYNJ1, TACC1, TANK, TBC1D9,
TESK2, THBS1, TIMP1, TMEM184B, TNFAIP6, TNFRSF10B, TNFRSF12A, TPM4, TRAC, TRAF3IP3, TRAJ17, TRAV20, TREM1, TRIB1, TRIM38, TSC22D3, TUBB2A, UBE2B, UBE2H, UBXN7, VAMP4, WDR1, WDR44, WDR45, WIPI1,
YPEL5, YWHAZ, ZBTB43, ZCCHC24, ZFP36, ZNF264

Up in MCF7 cells (6):
AREG, CRISPLD2, GDF15, LPIN1, MGLL, TGFB2

Down in PC3 cells (6):
TUBB4B, TUBB2A, TUBA4A, TUBA1A, TUBB3, TUBB

Up in PC3 cells (19):
- DUSP5 (dual specificity phosphatase 5)
- CXCL8 (C-X-C motif chemokine ligand 8)
- TGFB2 (transforming growth factor beta 2)
- C1orf116 (chromosome 1 open reading frame 116)
- DUSP1 (dual specificity phosphatase 1)
- CCN1 (cellular communication network factor 1)
- TUFT1 (tuftelin 1)
- AKAP12 (A-kinase anchoring protein 12)
- IL11 (interleukin 11)
- HBEGF (heparin binding EGF like growth factor)
- CXCL6 (C-X-C motif chemokine ligand 6)
- CDKN1A (cyclin dependent kinase inhibitor 1A)
- SERPINE1 (serpin family E member 1)
- GLIPR1 (GLI pathogenesis related 1)
- PTGS2 (prostaglandin-endoperoxide synthase 2)
- RHOB (ras homolog family member B)
- FST (follistatin)
- CCN2 (cellular communication network factor 2)
- HERPUD1 (homocysteine inducible ER protein with ubiquitin like domain 1)

Compound: podophyllotoxin
